# CRCGN013_HEPG2_24H:E10

Organism: Homo sapiens
Source: Harmonizome dataset Carcinogenome Chemical Perturbation Carcinogenicity Signatures
Set type: small molecule perturbation
Association: gene-small molecule perturbation associations by differential expression of gene following small molecule perturbation
Measurement: gene expression by L1000 assay

ethylene thiourea 4.92 um perturbation at 24 h in HEPG2 (Carcinogenome)

Increased expression (35):
ABCC5, EVL, HLA-DMA, ADRB2, SNAP25, UBQLN2, STXBP2, DENND2D, PPARG, SLC27A3, INPP4B, E2F2, GRWD1, BACE2, AMDHD2, P4HTM, GSTZ1, CCL2, ANO1, PLSCR1, RRS1, PACSIN3, MAPKAPK5, NFIL3, ALDOC,
TLR4, PRKCH, TGIF1, GARRE1, NOSIP, EPHA3, MYLK, DDX10, ETS1, SSBP2

Decreased expression (24):
- IARS2 (isoleucyl-tRNA synthetase 2, mitochondrial)
- OXA1L (OXA1L mitochondrial inner membrane insertase)
- UBE3C (ubiquitin protein ligase E3C)
- CCNB2 (cyclin B2)
- PPP2R5E (protein phosphatase 2 regulatory subunit B'epsilon)
- CNDP2 (carnosine dipeptidase 2)
- LDHD (lactate dehydrogenase D)
- MRPS2 (mitochondrial ribosomal protein S2)
- TRIB3 (tribbles pseudokinase 3)
- NRIP1 (nuclear receptor interacting protein 1)
- FHL2 (four and a half LIM domains 2)
- RPIA (ribose 5-phosphate isomerase A)
- ST6GALNAC2 (ST6 N-acetylgalactosaminide alpha-2,6-sialyltransferase 2)
- DNTTIP2 (deoxynucleotidyltransferase terminal interacting protein 2)
- NT5DC2 (5'-nucleotidase domain containing 2)
- LOC124907782 (dual specificity protein phosphatase 22)
- YTHDF1 (YTH N6-methyladenosine RNA binding protein F1)
- FIS1 (fission, mitochondrial 1)
- NVL (nuclear VCP like)
- CDPF1 (cysteine rich DPF motif domain containing 1)
- GNAS (GNAS complex locus)
- MVP (major vault protein)
- HMGCS1 (3-hydroxy-3-methylglutaryl-CoA synthase 1)
- LRPAP1 (LDL receptor related protein associated protein 1)
